Gene list: VIPR1 knockdown 96h PC3
Species: Homo sapiens
Database: Enrichr library L1000 Kinase and GPCR Perturbations
Set type: genes differentially expressed after knockdown, knockout, mutation or overexpression of the named gene
Resource: https://clue.io/

Up-regulated or higher (300):
ACADS, ACTG1, ADAM30, ADCY2, ADI1, ADRB1, AGER, AGGF1, AGRN, AIMP1, APOA4, ARHGAP19, ASPSCR1, AVPR1A, BARX1, BCL3, BMP3, BRD3OS, BTNL2, C12orf43, C1orf174, C1QB, CA7, CACFD1, CACNA1G,
CARD10, CASS4, CAT, CCDC57, CCDC92, CCNG2, CCT8L2, CD1E, CD4, CD79B, CDC42, CDK3, CDK5, CEACAM3, CENPA, CHMP5, CHRM3, CHTOP, CLTB, CNGB3, COQ7, CPSF1, CRTAC1, CRYGA, CSPP1,
CST8, CYBB, CYP2A7P1, DAXX, DCAF13, DDR1-DT, DDX43, DDX46, DGCR6L, DGKG, DISC1, DMAC2, DNAI2, DOT1L, DPYSL4, DTX3, DUS1L, DUSP21, E2F3, ECE2, EFNA2, EIF2B5, EIF2S2, ENOX2, EPB41L4A,
EPM2A, EXOC2, FAAP24, FAM114A2, FAM182B, FAM90A1, FBXL14, FBXL18, FBXW7, FER1L4, FFAR3, FOXJ3, FRMD1, FZD7, GABRG2, GABRQ, GABRR2, GATA2, GATB, GEMIN8, GFRA3, GNAQ, GNAT2, GOLGA2P5, GPR173,
GRIA1, GRIK5, GRIP1, GTF2F1, GTF2H3, GTF3C3, GTF3C5, GUCY2F, H1-1, HES1, HFE, HLA-DRA, HNRNPK, HOXA7, HPCAL4, HS2ST1, HSPA8, HYI, IDUA, IGFBP5, IL18BP, IL5RA, IQSEC1, IRF2, JRK,
KATNIP, KCNA1, KCNC1, KCNJ5, KIAA0753, KIF1C, KIR3DX1, KLHL21, KLK14, KMT5A, KRTAP1-1, LARGE1, LCMT2, LCT, LDHA, LHX3, LILRA5, LIPA, LOC389906, LOC644450, LRIT1, LRRC49, LRRFIP1, LRRN2, LSM1,
MADCAM1, MAMLD1, MANEA, MAP1A, MAP2K5, MAS1, MAU2, MBL1P, MC2R, MC3R, MCF2L-AS1, MCOLN3, MEF2C, MIR600HG, MIR622, MKNK1, MOS, MOXD1, MRAS, MRPS15, MTHFSD, MTNR1B, MTRF1, MXD1, MYBPC3,
MYC, MYCBP, MYH15, MYL9, NDUFV1, NFX1, NHLH1, NKAPD1, NME5, NMI, NOCT, NOS1, NPHP1, NPM1, NPR3, NSD3, NTN3, NUDCD3, NUDT3, OPRK1, OSBP, OSM, OTUD4, P2RX3, PACRG,
PCBP2, PCDHA10, PCDHB1, PCNX2, PDYN, PFKFB2, PGAP3, PHF2, PHLDA2, PIP4K2B, PLEKHA4, PLEKHA8P1, PLSCR1, PLXNA1, POLR1B, POLR2E, PPARD, PPARG, PPIB, PPIP5K1, PRP4K, PRX, PSMD5, PTMS, RAP1GAP,
RARB, RBFOX1, RBM12B-AS1, REPS1, RNF122, RNF31, RPL37A, RPL7A, RRP8, RRS1, RUNX1, RYK, SAFB2, SARDH, SCMH1, SCN10A, SCN8A, SEC14L3, SEMA7A, SERPIND1, SLC14A2, SLC25A12, SLC25A23, SLC25A24, SLC25A38,
SLC2A10, SLC35A1, SLC35E2B, SLC9A3, SLTM, SOX4, SPI1, SPIN1, SPPL2B, SSX3, SUMO3, SYNGR1, TAF9B, TAPBP, TAS2R3, TBPL1, TBX2, TBX4, TCP10L3, THAP7, THEMIS2, THOC1, TIMP2, TLE2, TMEM143,
TMEM238L, TNPO2, TP53BP1, TRBC2, TRIP13, TRMT61A, TRPV5, TTLL5, UBAP1, UNKL, USP22, VWA7, WDR48, XRCC2, XYLB, YEATS2, ZC3H7B, ZER1, ZFP36, ZNF362, ZNF428, ZNF518A, ZNF580, ZSCAN5A, ZSCAN9

Down-regulated or lower (300):
AAGAB, ABRAXAS2, ACTR10, ADAM2, ADAM5, AKR7A2, ALKBH1, ALOX12B, AMOT, AP1B1, ARHGAP17, ASB13, ATG12, ATP5MC3, AVPR1B, B4GALT1, B4GALT6, BCL7A, BMX, BRD7P3, BUB1, C1orf105, CAPRIN2, CARM1, CBR4,
CCDC88C, CCDC9, CD81, CDC42EP2, CEMIP2, CENPT, CEPT1, CHAC1, CHD2, CHD7, CHRM2, CHRNA6, CHST3, CIAO3, CILP, CISD1, CKS2, CLASP2, CLCN7, CLN8, CLSTN1, COG2, COX10, COX8A, CREB1,
CRH, CRY2, CSK, CSNK1A1, CT62, CTNS, CTSL, DDX28, DEPDC1, DHRS7, DICER1, DMAC2L, DMTF1, DNASE1, DUSP14, DUSP3, DYNC1LI2, E2F1, EFCAB14, ELOVL2, ELP5, EPHA1, EPHX3, EPYC, ERC1,
ERGIC2, ESYT1, EXOG, FAF2, FBXW10B, FGF23, FKRP, FRMD8, GAB2, GABPB1, GAPVD1, GATA1, GFM1, GFRA1, GLE1, H2AZ1, H3C8, HCN4, HGD, HIC1, HIRIP3, HMGXB3, HNF4G, HRH1, HSDL2,
HTN3, HTR5A, HUWE1, IAPP, IFNA10, IFNAR2, IGHG1, IL1RAPL1, IL1RAPL2, IL36G, INSL5, KDELR2, KDM4D, KIAA0040, KIF2C, KIFC3, KLHL22, KLHL27, KLRG1, KPLCE, KRT31, KRT34, KRT37, KRTAP2-4, LARP4,
LBR, LBX1, LCE2B, LGALS14, LINC01558, LINC01587, LOC100287483, LOC51145, LRRC41, LY6G6C, MAP1LC3C, MAP3K12, MAPK8IP2, MASP1, MBNL1, MC5R, METTL5, MFAP3, MGST3, MIA2, MMP26, MRPL20, MRPL22, MTOR, MXD3,
N4BP3, NAA38, NCKIPSD, NDUFB6, NEMP1, NISCH, NPAT, NUDT11, NUDT7, NUP85, NUP98, OAZ3, OR12D3, OR1A1, OR1G1, OR7A17, OTUB2, OXA1L, P3H3, P4HA2, PANK4, PAX5, PCNA, PFKFB4, PGRMC1,
PHKA1, PKMYT1, PLCL2, PLIN3, POLR2K, POMP, PON3, PPP1R37, PRAMEF11, PRDM2, PRMT2, PROP1, PSMD12, PSMD7, PTPRE, PTTG1, RAD51, RAD54B, RAN, RANBP10, RASA1, RBM7, RBMY2FP, RCHY1, RECQL5,
RET, RETREG2, RGS17, RHOF, RHPN1-AS1, RPA2, RPIA, RPL38, RPLP2, RTEL1, RTF2, RTL10, SCAND2P, SCYL3, SDF4, SDHB, SEPTIN8, SETD4, SGCB, SH3TC2, SHH, SIDT2, SKIC8, SLC11A2, SLC13A4,
SLC19A4P, SLC2A1, SLC43A1, SLC5A5, SLC6A1, SLC8B1, SMAD4, SMC1A, SNX3, SNX6, SOX2, SP1, SPAG7, SRCAP, SRSF10, SRSF6, ST3GAL2, ST8SIA4, STK39, STRADA, STX17, SULT2B1, SYF2, SZT2, TADA2A,
TAF12, TAF2, TAOK2, TARDBP, TAS2R7, TBC1D29P, TBXA2R, TDRD1, TDRD3, TDRD7, TEDAR, TEK, TENM4, TEX30, TGM5, TIMELESS, TIMP1, TINF2, TIPARP, TLCD3A, TM2D1, TMED5, TMEM50A, TMEM97, TOP3A,
TP53I11, TRAF6, TREX2, TRIM10, TRMT11, TTC39A, TTLL3, TTPA, TUBGCP4, UBN1, UBXN8, UFC1, UNC45A, VAV2, WASHC5, WRNIP1, YY2, ZDHHC18, ZEB1, ZMYND10, ZNF10, ZNF34, ZNF385D, ZNF821, ZSWIM1
